# Gene inhibition affects response to chemical in K-562, Alisertib 450.0 nM

Organism: Homo sapiens
Source: BioGRID ORCS
Library: CRISPRi Targeted Library (Weissman, 2017) (CRISPRi, inhibition, dCas9-KRAB)
Format: Pool, positive and negative selection
Genes scored: 1028
Analysis: Log2 Fold Change (L2FC)
Hit criterion: Score.1 (Rho (Log2e Treated vs. Untreated)) > 0.15 OR Score.1 (Rho (Log2e Treated vs. Untreated)) < -0.15
Study: Jost M (2017), PMID 28985505

inhibition of hit genes results in decreased sensitivity to alisertib (positive rho score) or increased sensitivity to alisertib (negative rho score)

Hits (249):
CYB5B, CAD, HSD17B12, REXO2, SEH1L, VPS29, RAD9B, TAF2, PEX5, RAD51, NRBP1, MTHFD2, EIF3H, EIF4G2, MRPS9, NDUFAF5, EIF3D, RBBP8, UMPS, PSMD4, MRPL17, IMPDH2, MED19, SSBP1, NSMCE3,
CDK6, SLC7A1, MED23, HSD17B10, GFI1B, TRRAP, RMP64, SFXN1, TAFAZZIN, MRPS33, TRMT5, SOS1, STAT5B, PPP2R1A, MED24, PEX13, PGK1, MAPKAP1, LSM12, MRPS17, RBM12, RPL36A-HNRNPH2, VPS35, HBS1L, PTCD1,
RPL36A, MRPS11, TAMM41, RANBP3, MED11, MRPL42, POLR1G, HACD2, RPL28, GAB2, TIMELESS, MRPL18, MRPL57, WDR3, VARS2, DNASE1L1, EXOSC9, MED16, PARS2, ELP4, AFG3L2, EMC2, MRPS35, MRPL55, MAX,
XPO1, PNISR, MED14, WAPL, CASP8AP2, MRPL22, MRPL36, MRPL34, MRPL33, MTHFD1, RNF20, CCNC, MRPL10, DAP3, MRPS5, UQCRB, PNPT1, METTL17, NOP10, MICOS10-NBL1, MICOS10, MRPS21, MRPL3, VPS16, NUP58,
GET3, MRPL43, COX11, ATP5F1B, INPPL1, MRPS12, MRPL19, MTPAP, EXOC2, MAPK14, MTERF3, MED9, HCCS, TCERG1, SCO1, POLR3B, GTF2H1, PITRM1, MRPS23, MRPS14, DMAP1, MRPL39, MRGBP, DHODH, WDR7,
DMAC1, SAE1, ABCB7, DBR1, MED17, MRPL37, RPTOR, PGAM1, PPP2R2A, NDUFA9, MED22, MRPL32, VPS4A, GTF2H4, STXBP4, MRPS28, SP1, RICTOR, TRMT10C, FTSJ3, MRPS18A, MAP2K3, MRPL27, MCM4, POLR3A,
MED1, MAU2, ADPRM, OPA1, IMMT, MNAT1, MRPL46, MRPL30, MRPS25, ERAL1, RTCB, MRPL13, NDUFA8, SKA3, ORC5, MRPS27, PRMT5, MRPL24, UBA1, BCR, MRPS10, ZNHIT6, EXOSC4, MRPL58, MRPS16,
MMD, SUPT6H, SLC25A10, WDR77, MRPS18B, MTMR9, MED21, NUP54, ORC1, PRPF39, TTI2, ERCC3, CARS2, ATXN10, IWS1, TARS2, MRPL9, PSMA7, GRSF1, SUPV3L1, MED8, CTCF, EIF6, HUS1, GTF2H5,
MED28, INTS3, SLC7A5, TIMM9, TPR, MED12, HYPK, EXOSC2, ZIC2, LAMTOR3, POLG2, ARID2, GTF2E1, MED7, ATP6V1C1, NDUFB2, ATP5PB, MED29, PFAS, DHX29, DIS3, ALAD, TIMM23B, TIMM23, HPS5,
PPP2CA, COX6C, LARS2, NRF1, RNGTT, KLF1, PDSS2, NDUFAB1, ATRX, NDUFB4, STEAP3, MCM3, PTPN2, SERBP1, ENY2, TTK, KICS2, GPS2, CDKN1C, SPI1, PTPN1, SGO1, MAD2L1, CCNB1

Cells: K-562 (Chronic Myeloid Leukemia Cell Line)
Setup: Drug Exposure, 14 Days, Alisertib 450.0 nM
Phenotype: response to chemicals
